Set: Cinacalcet_NCI-H596
Species: Homo sapiens
Database: Harmonizome dataset Tahoe Therapeutics Tahoe 100M Perturbation Atlas
Description: Cinacalcet perturbation in NCI-H596 cell line (Tahoe Therapeutics)
Set type: drug perturbation
Association: gene-drug perturbation associations by differential expression of gene following drug perturbation
Measurement: gene expression by RNA-seq

Increased expression (29):
- IMMP2L (inner mitochondrial membrane peptidase subunit 2)
- PDE4D (phosphodiesterase 4D)
- GBE1 (1,4-alpha-glucan branching enzyme 1)
- NLGN1 (neuroligin 1)
- FN1 (fibronectin 1)
- IGFBP3 (insulin like growth factor binding protein 3)
- RUNX1 (RUNX family transcription factor 1)
- FMN1 (formin 1)
- AKAP12 (A-kinase anchoring protein 12)
- MAP4K4 (mitogen-activated protein kinase kinase kinase kinase 4)
- CD44 (CD44 molecule (IN blood group))
- MYOF (myoferlin)
- HSP90B1 (heat shock protein 90 beta family member 1)
- TRIO (trio Rho guanine nucleotide exchange factor)
- HNRNPC (heterogeneous nuclear ribonucleoprotein C)
- HMGA2 (high mobility group AT-hook 2)
- MAML3 (mastermind like transcriptional coactivator 3)
- DCBLD2 (discoidin, CUB and LCCL domain containing 2)
- AKAP13 (A-kinase anchoring protein 13)
- BIRC6 (baculoviral IAP repeat containing 6)
- MACF1 (microtubule actin crosslinking factor 1)
- ELL2 (elongation factor for RNA polymerase II 2)
- IGF2BP2 (insulin like growth factor 2 mRNA binding protein 2)
- RERE (arginine-glutamic acid dipeptide repeats)
- CARD16 (caspase recruitment domain family member 16)
- ASPH (aspartate beta-hydroxylase)
- PTMA (prothymosin alpha)
- MTSS1 (MTSS I-BAR domain containing 1)
- FNDC3B (fibronectin type III domain containing 3B)

Decreased expression (32):
- NDRG1 (N-myc downstream regulated 1)
- NKD1 (NKD inhibitor of Wnt signaling pathway 1)
- GAPDH (glyceraldehyde-3-phosphate dehydrogenase)
- NAV2 (neuron navigator 2)
- JMJD1C (jumonji domain containing 1C)
- RPS16 (ribosomal protein S16)
- VIM (vimentin)
- FMNL2 (formin like 2)
- CXCL8 (C-X-C motif chemokine ligand 8)
- ERO1A (endoplasmic reticulum oxidoreductase 1 alpha)
- EXT1 (exostosin glycosyltransferase 1)
- ZFAND3 (zinc finger AN1-type containing 3)
- ITGA6 (integrin subunit alpha 6)
- SNX9 (sorting nexin 9)
- LMO7 (LIM domain 7)
- PABPC1 (poly(A) binding protein cytoplasmic 1)
- GLIS3 (GLIS family zinc finger 3)
- HSPA5 (heat shock protein family A (Hsp70) member 5)
- DSPP (dentin sialophosphoprotein)
- ACBD3 (acyl-CoA binding domain containing 3)
- RBPJ (recombination signal binding protein for immunoglobulin kappa J region)
- MAML2 (mastermind like transcriptional coactivator 2)
- IRS2 (insulin receptor substrate 2)
- USP3 (ubiquitin specific peptidase 3)
- SLC2A3 (solute carrier family 2 member 3)
- RPLP1 (ribosomal protein lateral stalk subunit P1)
- SOS1 (SOS Ras/Rac guanine nucleotide exchange factor 1)
- ROBO2 (roundabout guidance receptor 2)
- KMT2C (lysine methyltransferase 2C)
- SERPINE1 (serpin family E member 1)
- RPS6 (ribosomal protein S6)
- NAMPT (nicotinamide phosphoribosyltransferase)
